Organism: Homo sapiens
Source: Harmonizome dataset Carcinogenome Chemical Perturbation Carcinogenicity Signatures
Set type: small molecule perturbation
Association: gene-small molecule perturbation associations by differential expression of gene following small molecule perturbation
Measurement: gene expression by L1000 assay

Increased expression (6):
- UBQLN2 (ubiquilin 2)
- PPARG (peroxisome proliferator activated receptor gamma)
- CCL2 (C-C motif chemokine ligand 2)
- PCK2 (phosphoenolpyruvate carboxykinase 2, mitochondrial)
- FCHO1 (FCH and mu domain containing endocytic adaptor 1)
- CCDC85B (coiled-coil domain containing 85B)

Decreased expression (8):
SLC5A6, HMG20B, PSIP1, ANKRD10, HSPA1A, KCNK1, DNAJC15, PIK3C2B

Set: CRCGN015_MCF10A.TP53.M_24H:J18
n-(1-naphthyl)ethylenediamine.2hcl 11.22 um perturbation at 24 h in MCF10A.TP53.M (Carcinogenome)
